MCF7 PELITINIB 1ΜM 24H
Homo sapiens, Enrichr library Sciplex Drug Perturbation Signatures 2025

Set type: genes differentially expressed after treatment with a drug or compound
Resource: https://jaspar.elixir.no/

Up-regulated or higher (500):
ABCC5, ABI1, ACTN4, ADAMTS19, AFDN, AFF4, AHNAK, AK3, AKAP10, AKAP13, AKT1, ALCAM, AMIGO2, AMOTL1, AMZ1, ANKRD17, ANKRD36, ANKRD50, ANXA2, AP3B1, APAF1, ARFGEF1, ARFGEF2, ARHGAP24, ARHGEF28,
ARID1B, ARID2, ARL15, ARRDC3, ASTN2, ATP6V1A, ATP6V1G1, ATP8B2, ATRAID, ATRX, ATXN1, B3GALNT1, BASP1, BAX, BCAM, BCAS3, BCAS4, BCL9L, BICRAL, BLTP3A, BPTF, BRD2, CA2, CALCR, CALM1,
CAP1, CAPRIN1, CAV1, CBFA2T2, CBX3, CCDC170, CCDC7, CCNB1, CCSER1, CCSER2, CD47, CDC42, CELSR2, CENPL, CERS2, CFAP161, CHD8, CKAP2, CLIC3, CLIC4, CNOT8, COL12A1, COL21A1, COMMD10, COX6C,
CRADD, CRKL, CRY2, CRYBG1, CSDE1, CST3, CTBP2, CTCF, CTNNA3, CYP20A1, DAG1, DCAF7, DCDC2, DCPH1, DDI2, DDX23, DDX59, DIAPH2, DIDO1, DLC1, DNAJB6, DNAJC3, DOCK6, DRAM1, DYNLL2,
EIF2AK2, EIF3D, ELAPOR1, EMC4, EPB41L1, EPCAM, EPHA6, ERBB4, ERC2, ERGIC3, ESR1, EVL, EXOC3, EXOC4, EXOSC10, EZR, FAM107B, FAM217B, FARP1, FGF12, FGF13, FHIT, FLNB, FOCAD, FOXA1,
FOXO3, FREM2, FRYL, FTSJ3, FUT8, GAK, GAN, GAPVD1, GATA3, GFRA1, GIGYF2, GLB1, GLCCI1, GNGT1, GOLGB1, GPBP1L1, GPC6, GREB1, GREB1L, GRHL2, GRID1, GRIK5, GRINA, GRN, GRSF1,
GRTP1, GSTM3, GTF2F2, GTF2IRD2B, GTPBP10, H2AC6, H2BC5, H3C4, H4C8, HCFC1R1, HDAC8, HEATR5A, HGS, HHAT, HIBCH, HIVEP3, HLA-E, HLCS, HMBOX1, HMCN1, HNRNPL, HPS1, HS6ST1, HSPB1, HUWE1,
IDH2, IDI1, IER3, IFI27, IFI6, IGFBP4, IGFBP5, INIP, INVS, IP6K2, ITPR2, ITPRID2, IVD, JAK2, JUND, KANTR, KAT6B, KDM2A, KIF13A, KLK11, KMT2E, KRT13, KRT18, KRT19, KRT8,
LAMP1, LARGE1, LDAH, LDOC1, LGALS3BP, LLGL2, LNPEP, LRBA, LRMDA, LRP1B, LRRFIP2, LTBP1, LURAP1L, LYPD6, MAF1, MAGI3, MALRD1, MAN1A1, MAP3K13, MARCHF5, MARK2, MAVS, MBD5, MBOAT1, MBOAT7,
MBTPS1, MED13, MEIS1, METAP2, MGST1, MIDN, MISP, MLPH, MMAB, MRFAP1, MRPS18A, MTCL2, MTHFR, MTUS1, MVD, MYBL1, MYCBP2, MYL6, MYO16, MYOF, N4BP2L2, NAT8, NBEA, NCALD, NCKAP5,
NCOA4, NDRG3, NDUFA10, NECAB1, NEK8, NFAT5, NHERF1, NOS1AP, NPEPPS, NQO1, NRAS, NRBP1, NRCAM, NRG3, NRIP1, NSD1, NXNL2, OSBPL2, OTUD7B, PAAF1, PABPC1, PARD3B, PARD6B, PARP4, PCED1B,
PCNX1, PCSK2, PCSK7, PCYOX1, PGM2L1, PHACTR4, PHGDH, PHKG2, PIAS3, PIBF1, PIEZO1, PIK3R1, PIKFYVE, PKIB, PLCH1, PLD3, PLEC, PLIN3, PLOD2, PLXDC2, PNRC1, PPDPF, PPFIA1, PPM1H, PPP1R9A,
PPP2R2A, PPP2R5A, PPP2R5E, PREX1, PRKAR1A, PRKG1, PRLR, PRMT1, PROC, PRPF40A, PRUNE1, PSD3, PSMD1, PSMD2, PSME1, PTBP2, PTK2, PTMA, PTMS, PTPRF, PUM2, QPRT, R3HDM1, RAB11FIP3, RAB8A,
RABEP1, RAI1, RALGAPA2, RAPH1, RASSF8, RBBP5, RBL2, RBM15B, RDX, REEP5, REV1, RFX3, RGS22, RGS6, RHOBTB3, RIC1, RIPK1, RNASEK, RNASET2, RNF10, RNF115, RNF130, ROBO1, RPAP2, RPL23,
RPL31, RPL7L1, RPS15, RPS4X, RPS5, RPS6KA2, RRBP1, RSL24D1, S100PBP, SACK1B, SAMD12, SASH1, SBF2, SCAF11, SCAMP2, SELENBP1, SENP1, SENP5, SEPHS2, SERF2, SETD1B, SETD5, SFI1, SFSWAP, SFXN2,
SGMS1, SH3BP5, SIAH2, SKP1, SLC19A2, SLC24A3, SLC25A25, SLC25A29, SLC25A43, SLC26A2, SLC38A1, SLC38A2, SLC39A6, SLC7A6, SMARCA4, SMC3, SMIM44, SMYD3, SNRPB, SNX17, SOS1, SP2, SPATS2L, SPOP, SPOPL,
SPTSSB, SRGAP1, SRSF11, SS18L1, ST3GAL2, ST3GAL4, STARD10, STARD13, STC2, STX16, SULF2, SYT1, SYTL4, SYTL5, TADA3, TAOK3, TBC1D22B, TBC1D9, TBCA, TBX2, TCEAL4, TFPI, TINCR, TM9SF3, TMED10,
TMEM106B, TMEM117, TMEM164, TMEM260, TMEM64, TMPRSS4, TOB1, TOP2B, TOP6BL, TPD52L1, TPM4, TRAFD1, TRAK2, TRAPPC6A, TRERF1, TRIM26, TRIM28, TRMT2B, TSGA10, TTC21B, TTC3, TTC6, TUBB4B, TUT7, TXNIP,
TXNRD1, UBC, UBE2E1, UBE2G1, UBE2H, UBE4A, UBL4A, UBN1, UBP1, UBR1, UBXN2A, UGCG, UGDH, ULK1, UPF1, UPK2, UQCC5, UQCRC2, URI1, USP24, USP34, USP39, USP48, VPS13A, VPS13B,
VPS13C, VPS39, WDR37, WIPF1, WIPI1, XPR1, XRRA1, YARS2, YBX3, ZBTB38, ZBTB44, ZBTB5, ZC3H7A, ZFHX3, ZFPL1, ZKSCAN1, ZMYM4, ZMYND11, ZNF467, ZNF609, ZNF652, ZNF787, ZNF83, ZNHIT1, ZSWIM5

Down-regulated or lower (500):
ABCA12, ABCC1, ABHD3, ABI2, ABL1, ABR, ACBD6, ACTG1, ADAM17, ADCY8, ADGRG6, ADIPOR2, ADNP, AGAP1, AGO2, AGR2, ALG13, ALG3, ALMS1, ANK3, ANLN, ANO6, ANXA4, APBB2, APP,
APPBP2, AQR, AREG, ARHGEF12, ARID1A, ARPC2, ASAP2, ASCC3, ATAD2, ATG4B, ATP2B1, ATP2C2, ATP8A2, ATP9A, ATXN2, ATXN7, B4GALT1, BAZ1A, BAZ1B, BCAP31, BCL2, BCLAF1, BDP1, BICDL1, BLM,
BLTP2, BMP7, BRCA1, BRCA2, BRI3BP, BRIP1, BSG, BTBD7, CACNG4, CADM1, CADPS2, CALR, CAMK1D, CAMKMT, CAMSAP2, CANX, CARMIL1, CASK, CBL, CCDC47, CCDC88C, CCND1, CD46, CDC42BPB, CDC42SE2,
CDV3, CENPB, CENPE, CENPP, CERS6, CFDP1, CGGBP1, CHD6, CHD7, CLSPN, CLSTN1, CLSTN2, CLTC, CMC2, CMIP, CMSS1, COG5, COL4A5, COP1, COPE, COX8A, CPA6, CPEB3, CPT1A, CSE1L,
CSNK1A1, CSNK2A2, CSTPP1, CTNND2, CUEDC1, CUX1, CYB561, CYRIB, DAAM1, DARS1, DDX56, DEK, DENND1A, DHDDS, DHX9, DIAPH1, DIAPH3, DICER1, DIP2C, DLGAP3, DNAJC5, DNMBP, DNMT1, DOCK1, DOP1B,
DSCAM, DSPP, DST, DYNC1H1, ECE1, ECPAS, EIF3B, EIF3H, EIF4G1, EIF4G2, EMP2, ENO1, ENSA, ENTPD5, EPB41, EPS15, ERBB3, ESRP1, ETFA, EXT1, EZH2, FAM120B, FANCA, FANCI, FBP1,
FBXL20, FBXO11, FLNA, FNBP4, FOXK1, GABPB1, GALNT10, GAPDH, GATAD2B, GFOD2, GFPT1, GGA2, GLG1, GMDS, GNAI2, GNAI3, GNAQ, GPATCH8, GPD2, GPR107, GPR157, GRB2, GSK3B, GTF2IRD1, H3-3B,
HACD3, HIPK1, HNRNPA3, HNRNPC, HNRNPF, HNRNPUL1, HS3ST3A1, HSF1, HSP90AA1, HSP90AB1, HSP90B1, HSPA5, IGF1R, IMMP2L, INPP4B, IQGAP1, IRF3, ITGB4, ITGB5, JARID2, JMJD1C, KAZN, KDM6A, KLHL36, KMT2A,
KPNA6, KPNB1, KRT80, KTN1, KYNU, LAD1, LAMP2, LARP4B, LATS1, LATS2, LDLRAD4, LGALS3, LOC112694756, LONRF2, LRPPRC, LRRC1, LSG1, LY6E, MACROH2A1, MAP3K20, MAP4, MAP4K4, MAP7, MARCHF6, MAST4,
MCCC2, MCM4, MCM7, MECP2, MED12L, MED13L, MED14, MGA, MGP, MKI67, MLEC, MMS22L, MREG, MROH1, MRPL13, MRPS18B, MRPS21, MRTFA, MSH2, MSI2, MTA3, MTDH, MTHFD1, MUC16, MUSK,
MYO1B, MYO6, NCAM2, NCOA3, NDUFAF6, NEBL, NEO1, NFATC2IP, NFIB, NFX1, NHS, NHSL1, NLN, NOL10, NPAS3, NR6A1, NRP1, NSD2, NTN1, NUMA1, NUP210, ORAI2, PA2G4, PACS1, PAPSS2,
PARD3, PAWR, PBX1, PBX3, PCDH7, PCNT, PCSK6, PDIA3, PDIA6, PDLIM5, PDS5A, PDXK, PIK3CB, PITPNB, PITPNC1, PLCB1, PMEPA1, POLR1A, POTEF, PPA2, PPIB, PPM1E, PPM1G, PPP1R12A, PPP1R13B,
PPP1R13L, PPP1R21, PPP3CA, PPP3CB, PPP4R3A, PPP6R3, PRAG1, PRKCA, PRKCE, PRKCI, PRKDC, PRR14L, PRRC2B, PRRC2C, PSMD6, PTEN, PTGES2, PTGES3, PTPN14, PTPN3, PTPRE, PTPRK, PTRH2, PUS7, RAB10,
RAB31, RABGAP1L, RAD51B, RANBP17, RAPGEF2, RASSF3, RBFOX2, RBM15, RBM19, RBMS1, RBPMS, RC3H1, RCOR1, RERE, RFWD3, RNASE3, RNF149, RNF213, RNGTT, RPL13A, RPL27A, RPL28, RPL29, RPL35, RPL37,
RPL7A, RPL8, RPLP1, RPLP2, RPRD2, RPS11, RPS14, RPS17, RPS21, RPS29, RPS3, RPS6KB1, RPS8, RSL1D1, RSRC1, RTN4RL1, RUNX1, SARS2, SATB2, SCCPDH, SCD, SCD5, SDK1, SEC11A, SEC31A,
SEMA3C, SEPTIN9, SERINC5, SERPINA3, SETX, SGCG, SH3D19, SHISA9, SIDT1, SIK2, SIPA1L1, SIPA1L3, SKA2, SLC1A5, SLC38A10, SLC39A11, SLC7A2, SLC9A7, SLCO3A1, SLTM, SMAD3, SMC4, SMG5, SMIM14, SMURF1,
SND1, SNRPD2, SNX14, SPIDR, SPPL3, SPRED2, SPTLC2, SRRM1, SRRM2, SRSF4, SSH2, STRBP, STRN3, STX8, SUCO, SUPT16H, SYNE2, SYTL2, TAF15, TAF2, TAF3, TANC1, TANC2, TAPBP, TASOR2,
TBL1XR1, TCERG1, TCF7L2, TENM3, TENT2, TET2, TEX2, TFF1, TFF3, THBS1, THOC7, THSD4, TIAM1, TJP2, TLK1, TMBIM6, TMEM150C, TMEM178B, TMPO, TMSB10, TMSB4X, TMTC2, TNFRSF12A, TNFRSF21, TOP1,
TOR1AIP2, TP53, TPI1, TPR, TRA2B, TRAPPC9, TRIM33, TRIM37, TRIM44, TRPC1, TRPM7, TRPS1, TSEN2, TTF1, TUBB, TUBD1, UBA2, UBE2E2, UBE2R2, UBE2V2, UBR5, UGGT1, USP32, VCL, VEZT,
VMP1, VPS53, VPS72, WAC, WDFY3, WDR47, WWOX, XPC, XPO1, YWHAE, YWHAZ, ZER1, ZFAND3, ZFP36L2, ZHX3, ZMYM5, ZMYND8, ZNF217, ZNF367, ZNF638, ZNF710, ZNFX1, ZNRF1, ZNRF3, ZSWIM6
